# CPC014 NPC 24H-BRD-A75931230-10.0

Organism: Homo sapiens
Source: Enrichr library LINCS L1000 Chem Pert
Set type: genes differentially expressed after treatment with a drug or compound
Resource: https://clue.io/

Up-regulated or higher (67):
IL16, TM4SF1, UTP14A, CHP2, HUS1, CDK10, DST, CYP2R1, OGT, CTF1, AQP7, MACO1, PLXNC1, PTK2B, NBR1, HERPUD1, MEIS3P1, ABI2, COL4A3, ARHGAP19, CTRB2, MVB12B, HACL2, PHKA1, LOX,
PRPF40A, H2BC8, MBNL1, DECR2, BRD3OS, LAMA2, TBX10, MTMR7, KRT19P2, ANK1, ECEL1, IL17RB, MAP2K2, AKAP13, NRG1, FOXC2, CASKIN2, NCR3, NPHS1, CLCNKB, DTL, ABCC8, TCP11L1, CCNC, MEAK7,
NUMA1, ANK2, NUDT9, CDC42EP4, IL6ST, CLN3, PRDM2, ATG9A, HTR3A, DNAJB2, GNL3L, GAPDH, WASHC4, DUSP3, FERMT2, TBC1D1, LSM7

Down-regulated or lower (70):
ACO1, ALDH9A1, ALDOA, ARHGAP25, ARHGAP28, ARHGAP35, ASPH, ASPHD1, AVEN, BAD, BAZ1B, CA12, CA6, CACYBP, CADM4, CALM1, CASP3, CCDC33, CCDC81, CCNA1, CD24, CDC14A, CDK16, CEBPE, CELSR1,
CHKA, CLEC1B, CNNM1, CNTLN, COL5A3, COL8A1, COLGALT2, CORO1A, CRB1, CYP1A1, CYP2A6, CYTL1, DHRS2, DLGAP1, DNAJC6, DNAJC9, ESRRA, GABRR2, GFRA2, GGA1, GMNN, GNG11, GOLGB1, GRID2, GRN,
GZMB, HERC6, HIPK1, IKBKE, KRT31, LINC00574, MTCL1, NALF2, NAV2, NAXD, NRCAM, PSMC6, PTGDR, PXDC1, QTMAN, RAB27A, RECK, ZNF821, ZNF83, ZNF862
